Gene list: BRD-K89832379
Species: Homo sapiens
Database: Harmonizome dataset LINCS L1000 CMAP Chemical Perturbation Consensus Signatures
Set type: small molecule perturbation
Association: gene-small molecule associations by differential expression of gene following small molecule perturbation
Measurement: gene expression by L1000 assay

Increased expression (243):
SIRT4, GPR15, TXNL4B, EPHB4, STC2, EGLN3, ORAI2, CA1, CETN3, CAV1, CDKL3, GRIN2C, STK10, CYP2J2, FMO5, TAF9, PCLO, IFT22, HSPA9, ZNF195, CACNB4, RMND1, TRIM5, NAA35, CAMK4,
EXPH5, TNFRSF8, TRIB3, CDK2, TLK1, PKD1, TMEM50A, CNTNAP1, MCCC2, GNA14, FRY, LGALS13, ITPR1, FAR2, SCN8A, ZNF354A, DELE1, CDH13, MICAL3, F2R, MAPT, SP100, PLA2G4C, ADAMTS3, CTNNB1,
NEK1, CST5, IFNA4, FKTN, CAPN6, ZNF235, GDF10, SCIN, OGDH, P2RX7, TRA2A, FRYL, LY6G5C, ETNPPL, IFNA14, CACNB2, ZFP2, PDCD6, FAM234B, CABIN1, UNC93A, TPI1, RGCC, DIS3, CEP83,
NDUFA2, NPM1, SDCBP, ZNF345, MID2, RNH1, FBXO38, KCNA1, IKZF2, SNX7, STARD5, MREG, MSTN, TAF4B, TRADD, AK5, PTENP1, MZF1, NBEAL2, BTBD18, ZBTB44, ZNF529, PRKCE, NBEA, TANC2,
LGI1, TSPAN9, GRPR, HCN4, ZP2, ROR2, CCDC177, LIMD1, PMM2, VAV2, GABRA4, SCAI, PIK3R5, VPS53, BRWD1, PTPN13, IKBKB, ATXN1, CDK7, OPRPN, PCSK6, SLC22A2, KRTAP2-4, MMP11, DIPK2B,
LHX6, RARS1, FMR1, CASD1, CNOT6, LGALS1, VIP, NACA, CCR4, ITPR2, EIF3E, MC5R, HIGD2A, PTK7, FXYD5, PIEZO2, LRTM1, PILRB, ANO1, TRIM9, BCAP29, OR5I1, FAM76A, LRCH1, ZKSCAN1,
ANGPT2, LRRC37A4P, KMO, SIPA1L1, ELAC1, DCPH1, NIPBL, PLIN2, HSD3B1, RTN4, PGK1, NPY2R, ZNF343, ZFHX4, P4HB, ATF6B, OAS3, CNIH4, GDF11, RABEP1, NIPSNAP3B, RAB30, PRPSAP1, EPHB1, SLC66A3,
AK4, GABRA2, CNTRL, MRPL12, TAAR2, MGLL, CRHR2, ZNF614, AZIN1, ZNF682, MC2R, CCDC82, ELOVL2, PRKG1, SH2B1, GPR22, MED12, CALML5, DSC1, SNX29, PSMA5, DCAF10, ZEB1, TMEM120B, MAS1,
PEG10, TIMM23, IER5, NREP, SEC23IP, RUNX1T1, GRM3, CYP11B1, HMOX1, HEMK2, ADPRM, RBCK1, ADAMTS6, NEU3, IRAK3, PYCR1, ZNF557, ISG20L2, CRB1, TMEM204, OAS1, SDS, POSTN, MAGED2, FASN,
HRH3, CD99, ELOVL4, HOMER3, RNF139, CSPG4, RAD50, CLDN8, ASPSCR1, OR12D3, HRK, MRPL19, PSMB8, SLC2A11, MECP2, PAM, RFNG, CFAP44

Decreased expression (254):
THADA, IL7R, NEO1, RNF8, C6orf47, RNPS1, NUDT1, ASH2L, BEX3, PHLDB1, NFKBIL1, BCL2L2, TNPO2, AARS1, THOC1, C1R, KCNC2, IQCC, AGO1, RTF2, PNMA1, CXCR3, CXCL2, TRAPPC9, TMPRSS11E,
MYH11, C1S, AAR2, PDIA2, SRPRA, SLC11A2, ZDHHC7, GMEB2, PIP4K2C, PRKAR2A, IL1RN, PDSS2, LRP8, CCL19, YOD1, PEBP1, CDK12, RAB22A, C9orf78, DOLK, VPS4A, TUSC2, MYCL, SMARCD1, CNPY4,
SCN2B, MILR1, SLC37A4, CXCL1, BCL2L11, FPR1, SLA, NOX5, ERLIN2, USP19, TLE6, FOXJ2, TBC1D5, CELP, B9D2, RASAL2, FBXL4, CDC25A, TCEAL4, MTCH1, GFOD3P, SNW1, QRICH1, MLXIPL, RBM23,
CENPI, SPX, NOS2, ITCH, CES1P1, ELAVL3, GP1BB, CXCL3, SELENBP1, PPIE, SRF, PTTG3P, CCDC106, COX15, CSRP1, AURKA, DCLRE1B, DKKL1, MSL3, TRIT1, OBP2A, AKAP7, STK11, CENPO, NDRG3,
PI3, CTRC, GOLGA8A, ASB6, TTLL5, IPCEF1, ECEL1, MUC6, SMARCE1, ADCK2, GALNT1, FASLG, ETV7, RPH3AL, SNPH, TACC3, AFG3L2, AFG2B, BUD23, PAOX, SETD2, FXR2, GPATCH3, CDCA8, DCTN5,
DDX24, ACTL7B, TNFSF13, KDM2A, BSCL2, SAFB, MYLK, TATDN2, LY6G6D, ZCCHC24, KCTD7, GPR183, GIMAP4, AOAH, TMEM9B, TIMM22, USP32, PTGDS, MBOAT2, ZNF148, SLC7A8, CLEC4A, PEX5, NPC2, CYFIP1,
NUP107, CD38, PBRM1, GNL1, MANF, EXOSC10, MDC1, SOD3, C11orf68, SIDT2, GALNT11, CXCR2, CRISPLD2, ARPC5L, PBX2P1, TRPM4, CSF3, CTF1, AVP, MED27, MYL10, NXF3, ST7, FAM171A1, PTPRS,
TPSAB1, PARN, CEACAM3, ZBTB14, NRDC, MLX, NCAPD3, VASH1, GCA, P2RY13, NACA2, RANBP3, CCNB2, PMP22, APC2, RAB13, CYTIP, PARG, LUC7L2, EPHX1, HACL2, ZEB2, UTP14A, EXOSC9, ZDHHC3,
FAM168B, HNMT, H2BC11, IL6, DSC2, CHRNB2, CCL11, CXCL8, FUBP3, ENDOG, BTN3A1, SNAPC1, LTK, RABGAP1, DDX27, ITGA2B, SNX4, LRRC47, GPX2, UNC119B, DRAP1, ZC3H12A, MMP12, EIF4EBP2, BTBD1,
NCAPG2, GNAT1, SUN2, CMTR1, INS, POLQ, DHRS11, MATN4, OLFM4, ZNF175, CPPED1, ALOX15, PRKX, UBOX5, CLBA1, CTCF, TXLNA, FBXO34, FBXW4, ADGRF1, TOR3A, DPT, ALDH3A2, DUOX2, ZNF646,
ARID4A, MRAP, TOP3A, FKBP6
